Organism: Homo sapiens
Source: Enrichr library LINCS L1000 Chem Pert
Set type: genes differentially expressed after treatment with a drug or compound
Resource: https://clue.io/

Up-regulated or higher (124):
ZNF586, DMTN, CCR9, CCDC144A, ATP6V0A2, ENPP1, HAVCR1, BFSP2, FAM174C, CDKN2A, STUM, DTNA, CALCRL, EI24, FBXO9, CD44, RASA1, CACNA1D, LAP3, CTAG2, GOLGA1, CADM4, FOXN3, PTMA, CXCL3,
BEST2, PAGR1, BRMS1, DDX52, DVL1, ELP4, IGFBP1, ISOC1, ZNF83, EPB41L1, NPM1, PLS1, GNAQ, CHRDL1, MFF, ALDOB, ARL4C, CCKBR, ZNF821, EPS8L1, CCND2, GTF2E2, GADD45A, AKR1C3, CEP85,
A4GALT, CLEC16A, DYNC1LI1, UBR7, PPIL2, PRKCQ, ASIC2, CA12, CDC14B, AHCYL2, DNAH3, RAB3GAP2, GNL3L, TMEM223, GUCY1B2, MARF1, PTPRC, JMJD7, C1QB, AURKA, GNAI3, SERPINA6, NFIB, TAF7L, ZNF329,
NRG1, POU3F2, ETAA1, CA5BP1, C1QA, DCLK1, DHRS12, APOE, ESYT1, BCL7C, MAP3K4, BMP15, BAX, A2M, DICER1, ATXN2L, PTPRF, EPHA3, CCNA1, C10orf95, NPY, HLA-DRA, COPS7B, CLASP2, GHR,
ACKR4, MTERF3, IL1R1, APMAP, APIP, NUBP2, TJP1, PRDX6, CCR1, LAMA1, GRTP1, FRS2, COPS8, ZNF862, NOTCH1, DPY19L1, ALAS1, POGLUT2, ARHGAP28, TMEM97, DUSP1, ARSD, ATP6V0E1, CHMP6

Down-regulated or lower (94):
ATP6V0C, DPH5, CASP3, CTNND1, DNAJC4, PUM2, NUP93, TRAPPC6A, OXCT1, CSPG5, CYP2A7P1, ARID4B, CADM4, ATP2C1, EED, APOC4, PTPRJ, CAMK2G, UBE2L6, GPR161, KLF9, REEP5, CCHCR1, CLEC4M, AASDHPPT,
HRH3, NUP133, ACSBG1, DEGS1, EFCAB14, DSP, DFFA, CRYZ, PAFAH1B1, NMT1, ASPN, ACO2, C2CD2, ARHGAP25, B3GALT1, AGK, ATP2A3, ELK4, HMG20B, ASGR2, FBXO11, BAD, PIGB, MYL9, LINC01565,
PMM2, CDV3, ACTR5, DUT, TUBB6, TIMM17B, ASGR1, CHD3, AKT1, DBP, STAT5B, DMAC2L, LYRM1, BAZ2A, ERG28, P3H2, PIGK, NOSIP, CROCC, METRN, EIF3G, AURKA, SMNDC1, ELAVL1, PCM1,
CD84, ASAH1, ARID5B, VPS72, CNN3, NUP210, FKBP4, SHB, CYP1A1, EYA2, HILPDA, PDE4DIP, P2RY13, MOG, ZC2HC1C, CAMK2B, PRDX6, SPTAN1, BRCA2

Gene set: CPC014 VCAP 6H-h7270-10.0
